Carbamazepine_LS 180
Homo sapiens, Harmonizome dataset Tahoe Therapeutics Tahoe 100M Perturbation Atlas

Carbamazepine perturbation in LS 180 cell line (Tahoe Therapeutics)

Set type: drug perturbation
Association: gene-drug perturbation associations by differential expression of gene following drug perturbation
Measurement: gene expression by RNA-seq

Increased expression (100):
- MUC17 (mucin 17, cell surface associated)
- PABPC1 (poly(A) binding protein cytoplasmic 1)
- KRT18 (keratin 18)
- HSP90AB1 (heat shock protein 90 alpha family class B member 1)
- FAT1 (FAT atypical cadherin 1)
- SPTBN1 (spectrin beta, non-erythrocytic 1)
- DSPP (dentin sialophosphoprotein)
- PIGR (polymeric immunoglobulin receptor)
- EEF2 (eukaryotic translation elongation factor 2)
- MYH9 (myosin heavy chain 9)
- CDPF1 (cysteine rich DPF motif domain containing 1)
- FAM13A (family with sequence similarity 13 member A)
- TXNIP (thioredoxin interacting protein)
- MUC6 (mucin 6, oligomeric mucus/gel-forming (gene/pseudogene))
- EREG (epiregulin)
- DDIT4 (DNA damage inducible transcript 4)
- NDRG1 (N-myc downstream regulated 1)
- HNRNPA1 (heterogeneous nuclear ribonucleoprotein A1)
- LMO7 (LIM domain 7)
- ACTN4 (actinin alpha 4)
- ESYT2 (extended synaptotagmin 2)
- VEGFA (vascular endothelial growth factor A)
- FLNB (filamin B)
- ERRFI1 (ERBB receptor feedback inhibitor 1)
- MACF1 (microtubule actin crosslinking factor 1)
- P4HA1 (prolyl 4-hydroxylase subunit alpha 1)
- EZR (ezrin)
- ITPRID2 (ITPR interacting domain containing 2)
- GOLGA4 (golgin A4)
- OGA (O-GlcNAcase)
- WAC (WW domain containing adaptor with coiled-coil)
- TNFRSF10B (TNF receptor superfamily member 10b)
- RNF145 (ring finger protein 145)
- MDM2 (MDM2 proto-oncogene)
- FOS (Fos proto-oncogene, AP-1 transcription factor subunit)
- PPP1R15A (protein phosphatase 1 regulatory subunit 15A)
- YTHDC1 (YTH N6-methyladenosine RNA binding protein C1)
- TMSB4X (thymosin beta 4 X-linked)
- INSIG1 (insulin induced gene 1)
- KDM3A (lysine demethylase 3A)
- DSCAM (DS cell adhesion molecule)
- MCL1 (MCL1 apoptosis regulator, BCL2 family member)
- SREBF2 (sterol regulatory element binding transcription factor 2)
- AREG (amphiregulin)
- UBA6 (ubiquitin like modifier activating enzyme 6)
- RPL3 (ribosomal protein L3)
- CSNK1A1 (casein kinase 1 alpha 1)
- SCD (stearoyl-CoA desaturase)
- GPRC5A (G protein-coupled receptor class C group 5 member A)
- GPCPD1 (glycerophosphocholine phosphodiesterase 1)
- TPM3 (tropomyosin 3)
- ANXA11 (annexin A11)
- EPHA2 (EPH receptor A2)
- PLEC (plectin)
- DNM2 (dynamin 2)
- EEF1G (eukaryotic translation elongation factor 1 gamma)
- BHLHE40 (basic helix-loop-helix family member e40)
- NPM1 (nucleophosmin 1)
- APLP2 (amyloid beta precursor like protein 2)
- FHL2 (four and a half LIM domains 2)
- EIF4B (eukaryotic translation initiation factor 4B)
- TNIP1 (TNFAIP3 interacting protein 1)
- CTNND1 (catenin delta 1)
- FHIP1A (FHF complex subunit HOOK interacting protein 1A)
- TM9SF2 (transmembrane 9 superfamily member 2)
- RBPJ (recombination signal binding protein for immunoglobulin kappa J region)
- FTH1 (ferritin heavy chain 1)
- NCOR2 (nuclear receptor corepressor 2)
- TMF1 (TATA element modulatory factor 1)
- LIMA1 (LIM domain and actin binding 1)
- SLC2A1 (solute carrier family 2 member 1)
- FDPS (farnesyl diphosphate synthase)
- RPL7 (ribosomal protein L7)
- PSAT1 (phosphoserine aminotransferase 1)
- ARGLU1 (arginine and glutamate rich 1)
- CCNL1 (cyclin L1)
- DERA (deoxyribose-phosphate aldolase)
- ABHD2 (abhydrolase domain containing 2, acylglycerol lipase)
- SUCO (SUN domain containing ossification factor)
- COPA (coat protein complex I subunit alpha)
- RSRC2 (arginine and serine rich coiled-coil 2)
- GOLGA2 (golgin A2)
- RBM39 (RNA binding motif protein 39)
- SEC31A (SEC31 homolog A, COPII component)
- KRT19 (keratin 19)
- GFPT1 (glutamine--fructose-6-phosphate transaminase 1)
- SETD5 (SET domain containing 5)
- EHF (ETS homologous factor)
- ARL5B (ARF like GTPase 5B)
- SPTAN1 (spectrin alpha, non-erythrocytic 1)
- KDM2A (lysine demethylase 2A)
- SRRM2 (serine/arginine repetitive matrix 2)
- CSDE1 (cold shock domain containing E1)
- LOC102724023 (glutamine amidotransferase class 1 domain containing 3B)
- KIF5B (kinesin family member 5B)
- SUPT5H (SPT5 homolog, DSIF elongation factor subunit)
- PRAG1 (PEAK1 related, kinase-activating pseudokinase 1)
- RB1CC1 (RB1 inducible coiled-coil 1)
- KDM6A (lysine demethylase 6A)
- FNBP4 (formin binding protein 4)

Decreased expression (100):
- NPSR1 (neuropeptide S receptor 1)
- TMSB10 (thymosin beta 10)
- PTMA (prothymosin alpha)
- GMDS (GDP-mannose 4,6-dehydratase)
- CD55 (CD55 molecule (Cromer blood group))
- RPS6 (ribosomal protein S6)
- HSP90B1 (heat shock protein 90 beta family member 1)
- TPT1 (tumor protein, translationally-controlled 1)
- ALCAM (activated leukocyte cell adhesion molecule)
- NALF1 (NALCN channel auxiliary factor 1)
- GAPDH (glyceraldehyde-3-phosphate dehydrogenase)
- ACTG1 (actin gamma 1)
- HSP90AA1 (heat shock protein 90 alpha family class A member 1)
- GRIN2B (glutamate ionotropic receptor NMDA type subunit 2B)
- RPL35A (ribosomal protein L35a)
- ONECUT3 (one cut homeobox 3)
- PDE4D (phosphodiesterase 4D)
- AHNAK (AHNAK nucleoprotein)
- RPLP1 (ribosomal protein lateral stalk subunit P1)
- GPHN (gephyrin)
- SMYD3 (SET and MYND domain containing 3)
- GREB1L (GREB1 like retinoic acid receptor coactivator)
- FHIT (fragile histidine triad diadenosine triphosphatase)
- RPL34 (ribosomal protein L34)
- PTPRK (protein tyrosine phosphatase receptor type K)
- IMMP2L (inner mitochondrial membrane peptidase subunit 2)
- RPS8 (ribosomal protein S8)
- AGAP1 (ArfGAP with GTPase domain, ankyrin repeat and PH domain 1)
- ATP1B1 (ATPase Na+/K+ transporting subunit beta 1)
- RPS19 (ribosomal protein S19)
- SLC12A2 (solute carrier family 12 member 2)
- RPL23 (ribosomal protein L23)
- SLC35F3 (solute carrier family 35 member F3)
- RPS24 (ribosomal protein S24)
- MAML3 (mastermind like transcriptional coactivator 3)
- CCSER1 (coiled-coil serine rich protein 1)
- RPLP2 (ribosomal protein lateral stalk subunit P2)
- RAD51B (RAD51 paralog B)
- EHBP1 (EH domain binding protein 1)
- SAMD5 (sterile alpha motif domain containing 5)
- LPP (LIM domain containing preferred translocation partner in lipoma)
- RPL37A (ribosomal protein L37a)
- MT2A (metallothionein 2A)
- PARD3 (par-3 family cell polarity regulator)
- RPS21 (ribosomal protein S21)
- BCAT1 (branched chain amino acid transaminase 1)
- NRXN3 (neurexin 3)
- FAF1 (Fas associated factor 1)
- ZBTB20 (zinc finger and BTB domain containing 20)
- FOXP1 (forkhead box P1)
- HMGB1 (high mobility group box 1)
- FRMD5 (FERM domain containing 5)
- DLGAP1 (DLG associated protein 1)
- DIAPH2 (diaphanous related formin 2)
- CCND1 (cyclin D1)
- ANTXR2 (ANTXR cell adhesion molecule 2)
- RPS29 (ribosomal protein S29)
- RPL26 (ribosomal protein L26)
- HSPA5 (heat shock protein family A (Hsp70) member 5)
- PARD3B (par-3 family cell polarity regulator beta)
- RPL9 (ribosomal protein L9)
- RPL36 (ribosomal protein L36)
- EGFR (epidermal growth factor receptor)
- PATJ (PATJ crumbs cell polarity complex component)
- VCL (vinculin)
- MGST1 (microsomal glutathione S-transferase 1)
- MECOM (MDS1 and EVI1 complex locus)
- S100A10 (S100 calcium binding protein A10)
- FTL (ferritin light chain)
- TAS2R14 (taste 2 receptor member 14)
- RPL12 (ribosomal protein L12)
- CADPS (calcium dependent secretion activator)
- PRKDC (protein kinase, DNA-activated, catalytic subunit)
- PLCB1 (phospholipase C beta 1)
- LSAMP (limbic system associated membrane protein)
- MAML2 (mastermind like transcriptional coactivator 2)
- PITPNC1 (phosphatidylinositol transfer protein cytoplasmic 1)
- EXOC4 (exocyst complex component 4)
- DEK (DEK proto-oncogene)
- RABGAP1L (RAB GTPase activating protein 1 like)
- TRAPPC9 (trafficking protein particle complex subunit 9)
- RPS27A (ribosomal protein S27a)
- POTEF (POTE ankyrin domain family member F)
- ROCK2 (Rho associated coiled-coil containing protein kinase 2)
- SLCO1B3-SLCO1B7 (SLCO1B3-SLCO1B7 readthrough)
- RPS3 (ribosomal protein S3)
- COMMD10 (COMM domain containing 10)
- DCBLD2 (discoidin, CUB and LCCL domain containing 2)
- SOX4 (SRY-box transcription factor 4)
- ANK3 (ankyrin 3)
- DLG1 (discs large MAGUK scaffold protein 1)
- NFIA (nuclear factor I A)
- S100A9 (S100 calcium binding protein A9)
- EIF4G3 (eukaryotic translation initiation factor 4 gamma 3)
- RPL31 (ribosomal protein L31)
- AGR2 (anterior gradient 2, protein disulphide isomerase family member)
- PPP3CA (protein phosphatase 3 catalytic subunit alpha)
- SLCO1B3 (solute carrier organic anion transporter family member 1B3)
- SH3D19 (SH3 domain containing 19)
- RPS13 (ribosomal protein S13)
